Organism: Homo sapiens
Source: Harmonizome dataset LINCS L1000 CMAP Signatures of Differentially Expressed Genes for Small Molecules
Set type: small molecule perturbation
Association: gene-small molecule associations by differential expression of gene following small molecule perturbation
Measurement: gene expression by L1000 assay

Increased expression (82):
1060P11.3, ABHD4, AKR1C3, ANPEP, ANXA1, ARID4B, ARNT2, ASPN, BAG3, BHLHE41, BPTF, C5AR1, CADM1, CD9, CKAP4, CLC, CLDN3, COL1A1, COL5A2, COL8A2, CPE, CRELD2, CSRP1, DDIT4, DHDDS,
DIPK1A, DNAJA1, DNAJB1, EGFL6, EMX2, EPAS1, EPYC, H1-2, HERPUD1, HMGCS1, HOXB2, HOXB6, HSP90AA1, HSP90B1, HSPA1A, HSPA2, HSPA5, HSPA6, HSPH1, IKZF1, IL1R1, INHBA, INPP4B, ITM2C, KDELR3,
LOXL2, MAP7, MFAP2, MFAP5, MICAL2, NPTX2, NUCB2, P4HA2, PDE4DIP, PLOD2, POSTN, PRUNE2, PTGER4, PTPRO, RAPGEF2, RGCC, RGS1, RGS2, RPS6KA2, SEMA3C, SERPINH1, SHB, SLC12A2, SLC7A11, SPON1,
ST6GALNAC5, SULF1, TGFBI, TPBG, TUBB2A, TWIST1, WIPI1

Decreased expression (79):
TSEN2 SLC35F2 RPS6KA3 RRP12 IGFBP7 KIF5C EGR3 IL13RA2 MYC CHPT1 TSPAN4 METRN PUS7 RPP40 SNRPE GATM AKAP12 PTPN6 PRMT1 KRT17 CORO1A RPL37A S100A7 MS4A1 DDX21
RAD23B F3 CCDC85B LPL PRSS21 UBE3C RBP1 CCDC86 LEPR EIF5A YRDC FABP5 AKAP7 FAM216A PLAC8 EXOSC4 SACS ZBTB18 IKBKE FABP7 SERPINB5 HHEX ADRB2 IMPA2 PTGDS
KAZN SERPINB2 PRNP SNN TMT1A PLAT S100A9 IMP3 RSL1D1 SLC43A3 ADD3 GEMIN4 RFTN1 CHI3L2 SORD PGK1 NREP DPH2 NOP16 ARPC1B C3 JPT1 ACTR3B CX3CR1 LMO2
NRN1 PPIF GULP1 KRT6B

Set: BRD-A19500257_geldanamycin_SKM1_6.0_h_10.0_um
